Organism: Homo sapiens
Source: Enrichr library LINCS L1000 Chem Pert
Set type: genes differentially expressed after treatment with a drug or compound
Resource: https://clue.io/

Up-regulated or higher (137):
GM2A, CDC14B, AK2, ANXA2P2, APBB3, CALU, AP3S2, DDR2, APOE, CEP72, P2RY2, TMEM230, CACNG4, ZC3H7B, CD40, CCKAR, SKIC2, HOXB8, BABAM2, CAPN3, GJB3, ADH5, ABCF2, APEH, IL16,
GPRASP3, STX1A, NRTN, KIF1C, SPAG7, ASB4, TMCO1, AGPAT4, ADRA2B, ABCC6, ACTB, HLA-DRA, ATP2B1, CACNG5, ELSPBP1, DLEC1, EDEM2, FNDC4, APLNR, FGA, KIF17, ETAA1, NRF1, PLS1, TBC1D9,
CPNE6, LBR, ITGB5, AURKA, IDH3A, ALDOA, ATXN2L, APPBP2, CARD10, PPFIBP2, CFH, ADCYAP1, EXOG, DBP, HEMK1, AHCYL2, CUL4A, CEP85, ENPP1, MELK, ARHGAP22, CLEC1B, PECR, ADCK2, ALDH1A3,
UBQLN2, SIRT3, E2F3, IQGAP1, CLN5, ASPN, DNAH6, ALPG, CCT8, TPI1, ANK1, HBB, ATG10, P2RY14, CSF2RA, LSM14A, IL1R2, CAPRIN1, CACNA1I, DLGAP2, PKP3, DHX9, APMAP, RBCK1, POGLUT2,
WASHC4, ULBP1, CREBBP, ICMT, AGPAT3, EIF1AX, MEST, ANXA2P1, TAX1BP1, GBE1, ATP2A3, ANKRA2, ARHGEF3, MLLT11, BTD, NRSN2, CGGBP1, CD4, TMEM97, COLQ, LEPR, ALDH9A1, ABCC8, CCDC144A, EPHA3,
COPZ2, AASS, APBB2, ADAR, C5, AHR, CAV1, GFAP, ESYT1, RNMT, WASHC3, FFAR2

Down-regulated or lower (67):
- ABCF1 (ATP binding cassette subfamily F member 1)
- ACSL5 (acyl-CoA synthetase long chain family member 5)
- ADGRE3 (adhesion G protein-coupled receptor E3)
- ADH5 (alcohol dehydrogenase 5 (class III), chi polypeptide)
- APBA2 (amyloid beta precursor protein binding family A member 2)
- AQP4 (aquaporin 4)
- ARL4A (ARF like GTPase 4A)
- ART3 (ADP-ribosyltransferase 3 (inactive))
- ASGR1 (asialoglycoprotein receptor 1)
- ATM (ATM serine/threonine kinase)
- ATOX1 (antioxidant 1 copper chaperone)
- BRD4 (bromodomain containing 4)
- C19orf53 (chromosome 19 open reading frame 53)
- C8orf44 (chromosome 8 putative open reading frame 44)
- CABIN1 (calcineurin binding protein 1)
- CAPN2 (calpain 2)
- CASP3 (caspase 3)
- CCNH (cyclin H)
- CCT5 (chaperonin containing TCP1 subunit 5)
- CDC27 (cell division cycle 27)
- CETN3 (centrin 3)
- CHI3L1 (chitinase 3 like 1)
- CLIC3 (CLIC family member 3)
- CLNS1A (chloride nucleotide-sensitive channel 1A)
- CMPK1 (cytidine/uridine monophosphate kinase 1)
- COMMD9 (COMM domain containing 9)
- COPB2 (coat protein complex I subunit beta 2)
- COPS5 (COP9 signalosome subunit 5)
- CPNE3 (copine 3)
- CR2 (complement C3d receptor 2)
- CRISP3 (cysteine rich secretory protein 3)
- CRK (CRK proto-oncogene, adaptor protein)
- CROCC (ciliary rootlet coiled-coil, rootletin)
- CYP1A1 (cytochrome P450 family 1 subfamily A member 1)
- DNAJB5 (DnaJ heat shock protein family (Hsp40) member B5)
- DNAJC9 (DnaJ heat shock protein family (Hsp40) member C9)
- DUSP4 (dual specificity phosphatase 4)
- EED (embryonic ectoderm development)
- EIF1 (eukaryotic translation initiation factor 1)
- EIF4EBP1 (eukaryotic translation initiation factor 4E binding protein 1)
- ETV1 (ETS variant transcription factor 1)
- FBXO11 (F-box protein 11)
- FZD7 (frizzled class receptor 7)
- H2AC11 (H2A clustered histone 11)
- HRH3 (histamine receptor H3)
- HTR2C (5-hydroxytryptamine receptor 2C)
- ICA1 (islet cell autoantigen 1)
- IGHM (immunoglobulin heavy constant mu)
- JADE2 (jade family PHD finger 2)
- KDM5A (lysine demethylase 5A)
- KYAT3 (kynurenine aminotransferase 3)
- LILRB3 (leukocyte immunoglobulin like receptor B3)
- LPGAT1 (lysophosphatidylglycerol acyltransferase 1)
- MBNL2 (muscleblind like splicing regulator 2)
- PRKACA (protein kinase cAMP-activated catalytic subunit alpha)
- PTPRK (protein tyrosine phosphatase receptor type K)
- RAB27A (RAB27A, member RAS oncogene family)
- RFX5 (regulatory factor X5)
- RPL39L (ribosomal protein L39 like)
- SHB (SH2 domain containing adaptor protein B)
- SLC25A46 (solute carrier family 25 member 46)
- SMNDC1 (survival motor neuron domain containing 1)
- SRC (SRC proto-oncogene, non-receptor tyrosine kinase)
- TENT4A (terminal nucleotidyltransferase 4A)
- TLE1 (TLE family member 1, transcriptional corepressor)
- TPD52L2 (TPD52 like 2)
- UBE3B (ubiquitin protein ligase E3B)

Gene list: CPC019 VCAP 24H-BRD-K55116708-10.0
